CPC009 HA1E 6H-BRD-K58674774-10.0
Homo sapiens, Enrichr library LINCS L1000 Chem Pert

Set type: genes differentially expressed after treatment with a drug or compound
Resource: https://clue.io/

Up-regulated or higher (66):
RFX1, ARHGAP26, ULK2, SOD2, RNASEH2A, NR2E3, IL13RA1, PLXNA1, ERC2, CPNE3, KLK8, NPRL2, ARPC2, PLXDC1, BCL2L13, AKR7A3, ZNF10, SCN7A, SLC22A1, AOX1, TDRD3, POP5, ALG8, SLC38A6, RPL31,
AAK1, AASS, CCL5, PLEKHH3, RFPL2, SRPK3, PVALB, ITSN1, SPINK2, PLSCR2, PPP2R5D, IDS, PPP1R14B, FKBP1A, IFRD1, SSTR3, DCAF8, DTNB, TAFAZZIN, ATP6V0C, POLR3F, DUSP7, FERMT2, FOXM1, ATP2B2,
HNRNPH2, PVR, PLSCR4, TPI1, AKAP13, SOX11, PLXNB1, CEP76, SRC, SLC29A1, NOP14-AS1, SLC30A10, SNAPC3, ETF1, SMYD3, CD4

Down-regulated or lower (68):
DR1 ENPP1 IGFBP1 ST7 GH1 DUSP4 RADX DCAF11 FGA TBC1D31 CD7 RAI14 AK2 TOP2A B9D2 CPLANE1 KYAT3 FAM149B1 PRKCI C6 C2 CLDN14 KLK3 ZNF821 ATXN10
CPN2 ZNF862 FTSJ1 ERBIN BSPRY LDLRAD4 NFE2L2 ATPAF2 SMG7-AS1 NREP RENBP CSN1S1 ARHGAP25 PPP2R3C IL22RA1 CDC14B POU5F1P4 IKBKB NFKBIE PGRMC1 DNAJC6 CSNK1A1 CACYBP LYRM1 EBF2
DPYSL3 DRD1 CXCR1 EIF3A ZNF83 CD3E INPP4B CDC14A CSNK2A1 GMNN CCL18 ACAA2 CHD7 OR10J1 DDX49 DTX2 BMP15 FAM13A
